Set: HES1 KO MOUSE GSE52106 CREEDSID GENE 2518
Species: Mus musculus
Database: Enrichr library TF Perturbations Followed by Expression
Study: GSE52106
Set type: genes differentially expressed after knockdown, knockout, mutation or overexpression of the named gene
Resource: http://www.ncbi.nlm.nih.gov/geo/

Up-regulated or higher (257):
Acot13, Acox1, Agmat, Agt, Agxt, Aldh4a1, Anapc13, Ang, Angptl1, Apoa2, Apob, Apoc1, Apoc2, Apoc4, Apom, Por, Asgr2, Aspg, Ass1, Tat, Atf5, Atp5f1c, Atp5f1e, Atp5mc1, Atp5mc2,
Atp5mf, Atp5mg, Atp5mk, Atp5pd, Atp5pf, Atp5po, Azgp1, Bdh1, Bhmt, Bphl, Bst2, C2, Ccs, Cd302, Cd5l, Chchd10, Chchd2, Cisd1, Clu, Cmtm8, Col18a1, Cox4i1, Cox5b, Cox6a1, Cox6c,
Cox7b, Cox8a, Crip2, Crot, Cryz, Csrp2, Cth, Ctsb, Ctsc, Ctsh, Ctsl, Cxcl12, Cyb5a, Cyp2e1, Dbi, Ddt, Dhrs7, Dnajc12, Dusp6, Ebp, Echdc3, Echs1, Egr1, Ehhadh, Elovl1,
Elovl5, Etfa, F12, Fads2, Fau, Fbp1, Fetub, Fgb, Fgl1, Flnb, Fth1, G6pc1, Gabarapl1, Gamt, Gas6, Gcat, Gcgr, Gchfr, Gjb2, Gnmt, Got1, Gsta3, Gstk1, Gstm1, Gstm3,
Gsto1, H2az2, H3c4, Hal, Hamp, Hebp1, Hgfac, Hmgcl, Hmgcs1, Hmox1, Hp, Hpd, Hpx, Hsd11b1, Hspa5, Hspe1, Hyi, Id2, Igfbp1, Igfbp2, Inmt, Isyna1, Itih3, Junb, Khk,
Kng1, Krt18, Krt8, Lamtor2, Lars2, Litaf, Gckr, Marco, Mat1a, Mbl2, Mgst1, Mif, Mpc1, Mpc2, Mrpl14, Mrpl23, Msmo1, mt-Co2, MT2A, Mthfs, Nadk, Ndufa1, Ndufa13, Ndufa2, Ndufa5,
Ndufa7, Ndufb10, Ndufb4, Ndufb8, Ndufs7, Nnmt, Hrg, Orm2, Osgin1, Pah, Paics, Paqr9, Parp16, Pcbd1, Pck1, Pdia5, Phlda1, Pigr, Pigt, Plin2, Plpp3, Pmvk, Polr2k, Pomp, Prdx2,
Proc, Prxl2a, Psen2, Psmb10, Psme1, Pxdc1, Pxmp2, Rarres2, Rbp1, Rdh16, Rgn, Rnase4, Rnf125, Rp9, Rpl10, Rpl12, Rpl13a, Rpl18, Rpl18a, Rpl22, Rpl23, Rpl26, Rpl36, Rpl37a, Rpl38,
Rpl5, Rplp2, Rps16, Rps18, Rps2, Rps26, Rps27, Rps27l, Rps28, Rps29, Saa1, Saa2, SAA3P, Sardh, Sc5d, Scpep1, Sdhd, Serpina6, Serpina7, Serpinf2, Serping1, Shisa5, Slc16a11, Slc22a1, Slc22a7,
Slc25a10, Slc25a47, Slc25a5, Slc27a5, Slc38a3, Slc38a4, Slc4a7, Slc6a12, Smdt1, Smlr1, Acat2, Spp2, Sqor, Sqstm1, Sult1a1, Suox, Tm7sf2, Tmem205, Tmem53, Tpmt, Tpt1, Tspan4, Ttr, Uba52, Uox,
Uqcc3, Uqcr10, Uqcr11, URAHP, Vps28, Vps51, Zfp36l1

Down-regulated or lower (242):
Cfb, Itih4, Mknk2, Gpx4, Abcb11, Plg, Cat, Lypla2, Slco2b1, Tuba1c, Abcg2, Inhbe, Lims2, Ran, Asl, F11, Pygl, Gstp1, Selenok, Hspb8, Hspa8, Slc25a19, Got2, Gpld1, Ece1,
Ttc39c, Adk, Fabp1, Eif3h, S100a8, Thrsp, Apcs, Mgrn1, Rnf149, Cluh, Fasn, Cct5, Ldha, Aadac, Slc35e3, Rps27a, Pcbp1, Herpud1, Dgat2, Ugt2a3, Slc39a7, Serpind1, Acadm, H2bc1, Hnrnpab,
Oplah, Ahcy, Erp29, Hprt1, Taldo1, ADH1A, Nat8, H6pd, Selenbp1, Vcp, Hao1, Saa4, Eif3l, Hsp90aa1, Mrpl20, Aox1, Acadvl, Aldh1a1, Bcl6, Cyp26a1, H2bc12, Tlr9, Glo1, Ppib, Ifi27,
C4bp, Mdh2, Rps11, Aadat, Sec61g, Fam47e, Pnpla7, Tmprss6, Egfr, Angptl3, Creb3l3, Tysnd1, Ambp, Pcyt2, Cox17, Phyh, Akr1a1, Hacd3, Slc37a4, Selenop, Dazap2, Ephx1, Acy3, Rpn1, Alas1,
Moxd1, Marchf8, Ugdh, Dbp, Dcaf11, Adipor2, Uroc1, Pcmtd1, Cfi, C3, Snap47, Rpl3, Cox5a, H2bc14, Aldh8a1, Vtn, Nme2, Hopx, Hsp90ab1, Rpl8, Slc39a4, Map1lc3b, Pecr, Upb1, Sec14l4,
Rsrp1, Pgk1, Mcm10, Ptprz1, C8g, Cd81, H2bc4, Pgam1, Hsd17b4, Fbxo31, Lonp2, Xbp1, C8a, Man2a1, C4b, Nfkbia, Glud1, Acox2, Hsd17b10, Gpd1, Cyp1a2, Lrg1, Tfr2, C6, Perp,
P4hb, Cyb5b, Iscu, Gys2, Rbp4, Mid1ip1, Pafah2, Klkb1, Cfhr2, Oat, Glul, Mapk14, Ltbr, Acsl1, Mtarc1, Pex11a, Hnrnpm, Anpep, Stard10, Acaa2, Gck, Ndfip1, Pgm2, Cp, Apoc3,
Rpn2, Dhcr24, Chp1, Cyp7b1, GULOP, Srd5a1, Rrbp1, Arg1, Ubb, Pdia6, Ubc, Bnip3, Efhd2, Gc, Apoh, Hs6st1, Ephx2, Slc10a1, Tmem50a, Amy1, Fdps, Sord, Errfi1, Slc6a9, Slc6a13,
Nrn1, Klf2, Apoa1, Ltf, Dnaja1, Cebpa, Mif4gd, Nr2f6, Slc46a3, Ctsz, Srebf1, Angptl4, Ubxn1, Itih1, Hsd3b7, Bccip, Ppp1ca, C8b, Eef1a1, Nudt7, Fam25a, Fmo5, Hes6, Serf2, Grn,
Mtss1, Nomo1, Abcg5, Fbl, Lrrc58, Csad, Hsd17b13, Sil1, Sdr42e1, Scp2, Hsph1, Eef2, Acbd4, Sephs2, Il1r1, Tdo2, Rxra
